# LJP008 HA1E 24H-GSK-461364-10

Organism: Homo sapiens
Source: Enrichr library LINCS L1000 Chem Pert
Set type: genes differentially expressed after treatment with a drug or compound
Resource: https://clue.io/

Up-regulated or higher (110):
ACAT2 AKAP7 AMDHD2 ANK3 ARHGEF3 ATP6V1C1 BZW2 CD52 CD55 CD9 CDK19 CDKN1A CEBPB CES1 CHI3L1 COL10A1 COL11A1 CTSA CYP1B1 CYP51A1 DACH1 DHCR24 DHCR7 DPP4 DUSP5
EBP EIF2AK2 ELOVL6 ENTPD1 EPAS1 EZR FABP4 FADS1 FDPS FTH1 GATA3 GDF15 GLRX GNPDA1 GPR137B GPX4 GREM1 H2AC6 HCP5 HERC6 HES1 HLA-DPA1 HLA-E HLA-F HMGA1
HMGCR HMGCS1 HOXA5 ID2 IDI1 IFI27 IFI44 IFI44L IFI6 IFIH1 IFIT1 IFIT3 IGF2BP3 INSIG1 IRF9 IRS2 ISG15 JADE2 KIF14 KLHL2 KRT15 LDLR M6PR MCOLN1 MKNK2
MSMO1 MX1 NEU1 NMI NPC1 NQO1 NR1H2 NR4A2 NRGN NSDHL OAS1 OAS2 PENK PIGB PLSCR1 PSAP PSD3 PSMB8 RAB31 RPS6KA1 RSAD2 SC5D SCG2 SHFL SLC16A6
SLC38A6 SOAT1 SOX11 SPP1 SQLE SQSTM1 STAR STAT1 TIMP1 TNIK

Down-regulated or lower (97):
ADA, ADM, AHNAK, AK4, AKR1C3, ARHGDIB, ASNS, ASRGL1, ASS1, C6orf62, CA2, CA9, CADM1, CAV1, CAV2, CBR3, CCDC86, CCL2, CDC42, CDH2, CFLAR, CP, DDHD2, DLC1, DMD,
ECI2, EDN1, EGLN3, EHF, EIF4EBP1, EIF5A, FABP5, FDFT1, FERMT2, GBP1, GJA1, GPX2, GSTM3, GYS1, HILPDA, HSPB8, IGF1R, IGFBP3, IGFBP5, JCHAIN, KIAA0485, LCN2, LOC100505650, LOX, LOXL1,
LOXL2, LYZ, MAOB, MARCKS, MATN2, MLLT11, MSRB2, MTHFD2, MYC, NEDD9, NEFM, NFKBIA, NRCAM, NREP, OXCT1, P4HA2, PFN2, PLAT, PLOD2, PLS3, PODXL, PRAME, PRDX4, PROM1, PTCH1,
PTGER4, RNASET2, S100A11, SDC2, SERPINE1, SFN, SLC2A1, SLC2A4RG, SLC7A1, SLC7A5, SOX4, TFF3, TMEM176A, TMEM47, TRIL, TSPAN7, TUSC3, UBE2E3, WNT5A, YWHAE, ZIC1, ZW10
